CRCGN011_HEPG2_24H:M07
Homo sapiens, Harmonizome dataset Carcinogenome Chemical Perturbation Carcinogenicity Signatures

carbon-tetrachloride 39.4 um perturbation at 24 h in HEPG2 (Carcinogenome)

Set type: small molecule perturbation
Association: gene-small molecule perturbation associations by differential expression of gene following small molecule perturbation
Measurement: gene expression by L1000 assay

Increased expression (30):
RRS1, TREM1, KLHL9, PPP1R13B, NOTCH1, ABCC5, TLR4, EPHB2, ST3GAL5, BACE2, SSBP2, SATB1, WDTC1, TIAM1, GATA3, CHN1, NOL3, CD101, LPAR6, CASP10, IKZF1, DPYD, LTA4H, ANP32B, DPEP1,
FANCF, CACNA2D2, HMG20A, PTGER2, CSF3R

Decreased expression (25):
SLC7A5 AARS1 COG2 DERA PKIG HMGCS1 YTHDF1 TLCD3A PTPRK MAPK13 ATP6V1D RASIP1 TFF2 NRIP1 CLTB TRAPPC2L DUSP5 NPTXR ARAP2 GSDME SREK1IP1 TSPYL2 SQSTM1 DAG1 OSBPL3
